Organism: Homo sapiens
Source: Harmonizome dataset LINCS L1000 CMAP CRISPR Knockout Consensus Signatures
Set type: gene perturbation
Association: gene-gene associations by differential expression of gene A following perturbation of gene B
Measurement: gene expression by L1000 assay

Increased expression (250):
RPS4Y1, KDM5D, EIF1AY, KRT7, TCTA, COG7, CRYAB, DEFB1, TNFSF10, JPT1, SERPINB6, NVL, SNCA, PDZK1IP1, CAMK2N1, BAMBI, PYCARD, DDX3Y, AQP3, NPIPB3, ID3, NUDT4, SKIC8, GPX3, RAB11FIP1,
CDH6, TSPAN8, RGS10, PHLDA2, CSTA, ODC1, GPX1, TSPAN1, ANOS1, REEP5, KAZN, NDUFB7, TUBB2A, MT1G, H1-2, ALCAM, VWA5A, SST, TIMM9, DDT, TNFAIP2, CCDC85B, PRDX4, MT1H, LXN,
MDK, ETFB, C1orf54, ATP5MC1, VAMP8, SLC25A6, PSAP, EIF3K, PSMB9, SIVA1, MRPS12, DEPP1, DNAJC15, GYPC, LBH, RFC2, RIOX2, XPO7, BLVRB, RGS2, CITED2, UROS, GLRX5, RPS5, AHNAK2,
MOAP1, ACOT9, TXNDC9, PUF60, ASH2L, PTK2, RNASET2, CEP15, POP5, CXCL14, CASP10, ASS1, TFPT, HPRT1, ZNF593, ENO2, TACSTD2, ABHD11, EIF5, BACE2, HEY1, MPHOSPH8, LAPTM4B, BPHL, LY96,
UCHL1, PSMB8, MT1HL1, TRIAP1, CHCHD7, SH3TC1, MRPL57, RIPK4, IRF1, ENO1, IL6R, UBE2S, CRIP1, BCL7C, SELENOW, FSCN1, JCHAIN, CCNB1IP1, TUFT1, HOPX, SNHG32, DHRS9, TBX2, MRPS7, BIRC3,
NDUFA3, GMDS, RSL1D1, TSLIG3A, RPP40, KLK8, SNRPD2, LST1, SORBS3, CLTB, AKR1B1, SLC6A14, CRIP2, FKBP1B, MRPS11, NDRG1, NAAA, SLC25A37, ICAM2, IGFLR1, TCIM, PWP1, MSMO1, MRPS33, PRMT5,
FN1, FXYD2, BHLHE41, NEDD9, TRMT2B, WARS1, LAGE3, SIRAL2, NEBL, LAMP5, MT2A, MATN2, BAG1, ERP29, C19orf53, CYB5A, MID1, ADSL, PARL, TMEM160, TJP2, AK4, GSTP1, ST3GAL4, PFKP,
TRIP6, PSME1, EIF4EBP1, POLR2I, AKAP12, S100A14, ADAMTS1, UCP2, EEF1D, RNF167, R3HCC1, SPINT2, RCAN1, TMEM14B, MCAM, LY86, DERA, KRT19, MRPL19, NPR1, AQP1, CASP7, KLHDC8A, LSM1, MT1E,
PLAU, IFI27, MAL, PDLIM2, GSTO1, ZNF544, ZFYVE21, TNIP1, CDCA4, RPL36, LIF, DYRK3, KCTD12, ZFP36L2, LOXL1, TMEM100, BST2, SLC4A4, RHOA, C1QB, RAI14, TOR3A, GMFG, GATD3, SOWAHC,
EIF3D, SPR, GATC, PQBP1, FLRT3, IL10RB, CETN2, ORC5, AHCY, STOML2, DDX11, ANXA2, SDHAF3, CBR3, ARHGEF10, UBE2J1, AMZ2, PGLS, PSMD8, PLPBP, TNFSF13, NOTCH3, DUSP3, RRP7A, COPS7A

Decreased expression (250):
XIC, GNAS, MAP7, GRIA2, SMC1A, AZGP1, GOLGA8A, PCP4, SLC38A1, COL15A1, NBPF10, SCGB1D2, CTSZ, SRC, PBX1, ROBO1, REV3L, OLFM4, LEF1, DLK1, GSTA1, SOX11, SPRY2, ZBTB18, DEPTOR,
ZNF423, SPRY1, PLIN2, TMEM158, COL4A5, ANO1, C2CD5, SLC16A1, XYLT1, ELOVL5, SCGB2A2, APOLD1, SCARB2, SLCO4A1, SERPINA1, RAD23B, CAPN6, ABAT, SLIT2, ALB, PHACTR2, TIMP1, TRPS1, KIF5B, ST18,
ARID4B, DNMT1, PDZRN3, MTCL1, KANK1, NPTX2, APOD, PLCB4, UAP1, ANKRD10, COL6A1, STC2, ESR1, PNISR, EMP1, CEACAM8, DDX3X, ADCY1, SIRT3, RAD21, ZCCHC14, SUPV3L1, G0S2, LTF, PSD3,
EREG, HACD3, THBS4, IRS2, GPR37, B4GALT6, NCOA2, ITGA6, KTN1, NIT1, ADGRL3, TWIST1, TRAF5, PPP2R5E, MMP2, UPF3A, SH3BGRL, ZNF318, EML4, MYO6, PLSCR4, CHD9, STK26, LRIG1, AUTS2,
GRB14, ELANE, GEM, PHF3, TBC1D31, MAN2A1, TBC1D9, TPBG, COL6A2, WDR19, FGFR3, DDAH1, MS4A3, SENP6, TIMP3, AGT, SRRM2, PCOLCE, ANKRD12, ZDHHC11, GNG12, CPB1, SFRP1, SHOX2, COL3A1,
RTN4, MAML1, SMC2, FBN2, ZNF281, NT5E, A2M, ABHD3, CHI3L1, AREG, APOB, PPM1H, UXT, NIBAN1, ZEB1, ROCK2, UGT2B28, TGOLN2, GUSB, COQ8A, NEK2, WEE1, SLC38A2, CRABP2, HYOU1,
DMXL2, MEF2C, TPD52L1, LGR5, EGFL6, ARFGEF2, APOH, SIRT1, PRRX1, KCNK3, PRKAR1A, CHD7, DEFA4, ZMIZ1, PLCB1, HNRNPA2B1, BUB1B, GOLM1, HMGCS2, ACADVL, USP47, RUNX1T1, TRIO, REC8, CLC,
MCOLN1, TLR4, FNDC3A, SRSF11, ANKRD11, CDK17, CAMP, ATP1B3, SORBS1, GPC3, MYBL1, CFB, EIF4G1, CTSK, DACH1, SEMA3C, TPSAB1, ROCK1, FZD10, DDR2, IQGAP2, DCPH1, GAS1, NNT, PENK,
DGKD, TENT4A, COL5A2, DNM3, GPSM2, PIKFYVE, AZF1, EIF6, TAC1, USP10, PRSS3, COL9A3, CADPS2, CTNNA2, ATRX, PRRC2C, CLCN7, MAN1A1, HECA, TRMT11, NECTIN3, MSL1, ANKRD17, CRISP3, MEIS2,
F7, SUB1, GNA11, SERPINA6, SCAMP1, LMNB1, MSH2, ZC3H11A, TDO2, PLCXD1, TCF12, IGHMBP2, STK10, SCUBE2, ARGLU1, HNRNPA3, TCERG1, ARAP1, TXNIP, MEOX2, SLC29A1, HSPA1A, CD74, MAGEA4, HSD17B6

Set: KCNN3
potassium channel, calcium activated intermediate/small conductance subfamily N alpha, member 3. Action potentials in vertebrate neurons are followed by an afterhyperpolarization (AHP) that may persist for several seconds and may have profound consequences for the firing pattern of the neuron. Each component of the AHP is kinetically distinct and is mediated by different calcium-activated potassium channels. This gene belongs to the KCNN family of potassium channels. It encodes an integral membrane protein that forms a voltage-independent calcium-activated channel, which is thought to regulate neuronal excitability by contributing to the slow component of synaptic AHP. This gene contains two CAG repeat regions in the coding sequence. It was thought that expansion of one or both of these repeats could lead to an increased susceptibility to schizophrenia or bipolar disorder, but studies indicate that this is probably not the case. Alternatively spliced transcript variants encoding different isoforms have been found for this gene. [provided by RefSeq, Feb 2011] (NCBI Entrez Gene Database, 3782)
Link: https://ncbi.nlm.nih.gov/gene/3782
